Set: Hif-1Α Activation Sufficient Mds GSE83988 1
Species: Mus musculus
Database: Enrichr library RNAseq Automatic GEO Signatures Mouse
Study: GSE83988
Set type: genes differentially expressed between conditions of a GEO RNA-seq study

Up-regulated or higher (250):
5830417I10Rik, Aatf, Abce1, Adamts20, Add2, Adgra3, Adgrg7, Adgrl2, Aimp1, Akr1c13, Aldh1a1, Alkbh8, Amd-ps4, Arhgap6, Arhgdig, Asb13, Atg2b, Atic, Atp13a3, Atp1b2, Atp7b, Bbs12, Bcap29, Bcl11a, Bltp3a,
Bnip3, Btaf1, Bzw2, C2cd4a, Cacna1c, Ccnb1ip1, Cdk8, Cibar1, Cish, Clca3a1, Clstn1, Cluh, Cmss1, Col18a1, Cox6b2, Cpox, Cttnbp2, Dcbld2, Ddias, Ddx21, Dipk2a, Dkc1, Dnajc6, Dync2i1, Ehd3,
Eif2b1, Eif2s1, Eif2s3x, Eif4a1, Eif5a2, Enpp4, Ercc6l2, Erfe, Ext2, F2r, Fabp5, Fads3, Fam98a, Fastkd2, FUT10, Gbp7, Gja1, Glo1, Glrx3, Gls, Gm10080, Gm14288, Gm14326, Gm16581, Gm28439,
Gm2897, Gm4204, Gm4332, Gm4366, Gm4751, Gm5288, Gm6166, Gm6710, Gm6882, Gm7278, Gm8116, Gm8199, Gm9385, Gm9762, Gm9797, Gm9958, Gnl3, Gtf2e1, Gvin1, H3c15, Hcn3, Heatr3, Higd1a, Hmgn1, Hnrnpa1,
Hnrnpa3, Hook2, Hspd1, Hspe1, Iars1, Idh3a, Idi1, Ifih1, Impdh2, Irs2, Itga7, Itpa, Kbtbd8, Kcnk5, Klhl23, L2hgdh, Lbhd1, Lgals3bp, Lhcgr, Lmo2, Lrp12, Lrrc8b, Ltbp1, Lyar, Map7,
Mbnl1, Med19, Mgarp, Mical3, Mims1, Atr, Mmachc, Mrpl11, Mrps10, mt-Atp6, mt-Co3, mt-Nd2, mt-Nd6, Muc13, Mybbp1a, Myh10, Naa25, Naf1, Nckap1, Ncoa7, Ndrg1, Nfia, Noa1, Nob1, Myc,
Npat, Nucleolin, Nudcd1, Nup155, Ola1, Osbpl3, P4ha1, P4ha2, Pakap, Pcca, Pdcd11, Pdk1, Pebp1, Pes1, Pfkl, Phf10, Pitrm1, Pkd1l3, Pkia, Plod2, Plscr4, Pnpt1, Podxl, Polr1f, Ppat,
Ppp2r1b, Ppp2r3a, Prelid2, Prpf19, Prps1l3, Ptger3, Pus10, Radx, Rbm3, Rexo2, Rfk, Rgs1, Rhobtb3, RP23-92D22.3, Rpgr, Rpl13a, Rpl23a, Rpl26, Rpl3, Rpl6, Rps24, Rps3, Rps7, Rps8, Rpsa,
Scd2, Serpina3g, Sipa1l1, Slc12a2, Slc25a35, Slc25a4, Slc30a10, Slc35f2, Slc39a8, Slfn10, Smim13, Socs2, Sqle, St8sia6, Suclg2, Svbp, Taf9, Tal1, Tent5d, Tfr2, Tfrc, Tjp1, Tmem107, Tmtc3, Tmx2,
Tomm20, Tpi1, Tra2b, Tubb3, Ubxn2b, Ugt8a, Vdac1, Vkorc1l1, Vps13c, Wdr55, Wwox, Xlr3b, Xlr4c, Zdhhc2, Zdhhc24, Zfp266, Zfp268, Zfp322a, Zfp655, Zfp760, Zfp850, Zfp932, Zfp968, Zmat3, Zng1

Down-regulated or lower (250):
6430548M08Rik Abca9 Ablim1 Abtb1 Acvrl1 Adam19 Adam8 Adgre1 Adgre4 Ahnak Alas2 Ankrd33b Ano10 Anxa2 Aph1b Arl5c Arrb2 Atp1b1 Axl Bach2 Bank1 Blk Blnk Bmal1 Bmf
Bmpr1a Bst1 Btg1 Btg2 Btla C1qa Cacna1e Cacna1i Camk2d Capg Capn2 Cbx4 Ccl6 Ccr3 Ccr5 Cd101 Cd163 Cd19 Cd22 Cd300lb Cd300ld Cd33 Cd38 Cd72 Cd74
Cd79a Cd83 Cecr2 Chst15 Chst3 Clec4a1 Clec7a Cnn3 Cplx2 Ctss Cxcl12 Cxcr2 Cyb561a3 Cyp4f18 Cr2 Dennd3 Dennd5b Dgat1 Dhrs9 Dntt Dok3 Dusp22 Dusp6 E2f2 Ebf1
Fcer2a Fcrla Fn1 Foxd4 Foxo1 Fpr1 Gad1-ps Gfra1 Gfra2 Gimap3 Gm10182 Gm10401 Gm12854 Gm21985 GM45233 Gm5884 Gm8369 Gpat3 Gpc4 Gpr27 Grap2 Grina Gsn H2-Aa H2-Ab1
H2-Eb1 H2-Ob Hacd4 Hba-a2 Hbb-bs Hbb-bt Hmox1 Hpgds Ifit1bl2 Igf1 Igha Ighd Ighv1-19 Ighv1-66 Igkv10-96 Igkv6-25 Ikzf3 Il10ra Il13ra1 Il1b Il1rn Il7r Inpp4a Irag2 Irf4
Irf5 Jaml Jchain Kcnj10 Klf2 Klf6 Klra2 L1cam Lck Lcn2 Lef1 Lgmn Lgr5 Lilra6 Lilrb4b Lrg1 Lsp1 Ly6d Ly6g Lyn Maf Mapk3 Marcks Mfsd6 Mmp25
Mmp8 Mmp9 Mpzl3 Mrc1 Ms4a1 Ms4a4b Msrb1 Psap Mxd1 Myadm Myo1e Ncr1 Nedd9 Neurl3 Niban1 Niban3 Nlrp12 Nlrp3 Ear2 P2ry10b Pax5 Pgap1 Phospho1 Pira2 Pirb
Pla2g7 Plek Plekha2 Pou2af1 Ppbp Prok2 Rab11fip4 Rab44 Rag1 Rag2 Ralgps1 Rap1gap2 Rara Rasgrp1 Retnlg Rgl1 Rin2 Zfp36 Rpl31-ps8 Rpl31-ps9 S100a6 S1pr1 Sat1 Sbk1 Scd1
Scn4a Sdc3 Sdc4 Selenop Sema4f Sfxn5 Siglec1 Siglech Sik1 Sirpb1b Slamf6 Slamf7 Slc11a1 Slc15a3 Slc2a6 Slfn14 Snn Spib Ssh2 St6gal1 Stambpl1 Stk17b Tgfbi Thbs1 Timp2
Tlr1 Tlr13 Tlr8 Tlr9 Tmcc1 Tmcc2 Tmem120a Tmem132e Tmem154 Tmem243 Tnfrsf13c Tnfrsf19 Tpd52 Tpm4 Trib1 Trim2 Trim30b Trp53i11 Trp53inp1 Trp53inp2 Trpm2 Txndc16 Tyrobp Ube2h Vpreb3
